Organism: Homo sapiens
Source: CM4AI KOLF21J CRISPRi Gene Perturbation Atlas, Harmonizome

Up-regulated genes (242):
ACER1, ADAMTS18, AHSP, AKR1B15, ALB, ALDH3A1, ALPG, AMER3, ANKRD55, APOBEC3H, AQP4, AREL1, ARRDC4, ASB15, BAG4, BDKRB2, BEND4, BLNK, BTNL8, C10orf105, C11orf97, C2CD4B, C2CD4D, C8orf89, CAGE1,
CALHM1, CAPRIN1, CARMIL3, CATIP, CCDC177, CCDC190, CCDC66, CCDC83, CCDC86, CDHR2, CDKN2A, CDSN, CEACAM16, CELA1, CFAP144, CFHR3, CHI3L2, CHRFAM7A, CHRNA9, CHTF8, CLCNKA, CLEC14A, CLEC4C, CLK3, CMTM2,
COL6A6, COL7A1, COPS7B, COX6A2, CRHR1, CRIP2, CTXN2, CTXND1, DAPP1, DEFB106B, DGAT2L6, DHX15, DLL4, DMBT1, DMRTC1B, DNAJC5G, EFCAB9, EIF2B1, EIF2B5, ENTPD8, EOMES, ETFB, ETNPPL, ETV2, ETV3L,
EXD1, FAM180A, FAM181B, FAM8A1, FATE1, FBXO39, FBXO47, FGF16, FGL2, FHL5, FLI1, FOXP3, FSHR, FXYD2, GCDH, GEMIN5, GPD1, GPR26, GRIN3B, H3-5, HCRT, HOXD11, HPD, HTR6, HYAL4,
IER2, IGFL3, INSRR, IRGM, ISY1, ITIH2, ITPRID1, KIF2B, KIN, KLRK1, KRT86, LGALS14, LGR4, LHFPL7, LHX2, LIM2, LMOD2, LOC122526780, LPA, LRRC43, LRRC66, LRRC7, LY96, MAGEB17, MAPK15,
MEIS1, MERTK, MRFAP1L2, MRLN, MRM2, MSX1, MT1M, MTMR11, MTURN, MUSK, MYF6, NFAM1, NHLRC1, NIPAL4, NLRP9, NMUR2, NOX1, NPIPB15, NPIPB9, NR1I3, NUGGC, OR14A2, OR2A7, OR51I2, P2RX2,
PAPOLB, PAQR9, PAX3, PAX6, PCNX1, PDE6G, PDK4, PDYN, PECAM1, PHF23, PHOSPHO1, PI3, PIGQ, PIK3C2G, PKD2L1, PLCD4, PNOC, POTEI, PRRT1B, PTGS2, PTPN7, QKI, RASGRP4, REC114, RGS8,
RNF222, RNF41, ROPN1, S100A9, SAXO4, SBK2, SCG2, SELL, SELPLG, SH3TC1, SHISA3, SIRPD, SLAIN2, SLBP, SLC26A9, SLC6A13, SLCO2B1, SLITRK1, SMIM14, SNRNP40, SOSTDC1, SPATS1, SPMIP3, SPMIP9, SSX1,
STARD6, STKLD1, SULT1C4, SUSD2, SWAP70, SYCP2, TAF4B, TAFA3, TAS1R1, TBXA2R, TF, TFPI, TM4SF1, TMEM272, TMEM88, TMSB15C, TNFSF4, TNNI1, TRDN, TRIM77, TSKS, TSPOAP1, TTC16, TTLL13, TWIST1,
UBQLNL, UQCRFS1, USP1, VPS26A, VSIR, WASF1, WFDC11, WFDC6, XBP1, ZACN, ZBED1, ZCCHC18, ZFP92, ZNF229, ZNF441, ZNF843, ZPLD1

Silenced gene: MFAP3
